BRD-K02708799_GSK-1059615_HS578T_3_h_1.11_um
Homo sapiens, Harmonizome dataset LINCS L1000 CMAP Signatures of Differentially Expressed Genes for Small Molecules

Set type: small molecule perturbation
Association: gene-small molecule associations by differential expression of gene following small molecule perturbation
Measurement: gene expression by L1000 assay

Increased expression (38):
1060P11.3 ABHD4 AMDHD2 AMIGO2 APOD CAPN3 CCNG2 CD40 CD99 CDKN1C CHI3L1 CHN2 CHST15 CITED2 COL11A1 CPE DAPK1 DNAJA3 DNAJB2 HERPUD1 HLA-DQA1 HOPX IGHM IRAG2 ITGAV
ITGBL1 LPIN1 MYBPC1 N4BP2L2 NUPR1 OBSL1 PAN2 PLXNC1 PSAP SFTPA2 SLC38A1 SOX4 TXNIP

Decreased expression (39):
LAMA3 NR2F6 EFNB2 JMJD6 NEFL LCN2 RGS4 UCHL1 CDC25A TXN PNP NAMPT KRT4 SLC4A4 FABP5 AKAP12 KLK10 FLRT3 CCND1 HSPA1A CXCL8 DDIT4 CDC42 PCDH9 CXCL14
TPBG SPRY2 DLD AREG AZU1 RRS1 TNC ATP1B1 TAGLN2 DKK1 SLIRP PI3 IGLL1 CDK5R1
